AD-20-CH42_0.1uM
Homo sapiens, Harmonizome dataset NIBR DRUG-seq U2OS MoA Box Gene Expression Profiles

Dose=0.1uM, 4-[3-(4-Methoxyphenyl)-5-phenyl-3,4-dihydropyrazol-2-yl]benzenesulfonamide, CDC42 Rho GTPase inhibitor targeting CDC42 (Novartis, 2950007)

Link: https://pubchem.ncbi.nlm.nih.gov/compound/2950007
Set type: drug perturbation
Association: gene-drug perturbation associations by differential expression of gene following drug perturbation
Measurement: gene expression by RNA-seq

Increased expression (5):
IFI27L2, PPDPF, RPL37A, FBXW5, PCBD1
